Organism: Homo sapiens
Source: Harmonizome dataset CM4AI KOLF21J CRISPRi Gene Perturbation Atlas
Set type: gene perturbation
Association: gene-gene perturbation associations by differential expression of gene A following perturbation of gene B
Measurement: gene expression by RNA-seq

Increased expression (243):
KASH5, OR52A5, OPN5, C11orf96, LOC124901872, BHLHE40, CDH10, SRPK3, PCDH19, LY6K, DNAAF1, CIITA, FOXP3, OR2A5, KCNJ8, SMIM36, CCDC198, SPATA31G1, NPAP1, SNAI2, SCN2B, SEMG1, PTGS2, ATP13A5, ATP13A4,
CARD16, BSND, GJB2, UCN, TMEM191B, SLC26A1, PROKR1, OR10A3, AFM, OR10A2, SLC26A4, ZAP70, EPPIN, RFPL3, KCNJ5, PSCA, MEIKIN, TMCO5A, ATOH8, MYO16, GALR2, ETV2, CDRT15, NMUR2, RGPD3,
OR2AJ1, GNAT1, DMRTC1B, XCL1, ASB17, ASPG, GIMAP4, REN, NOTUM, PTGER2, PTGER1, EVPL, LOC124906892, CES4A, ZAR1, MCHR2, ST6GALNAC1, CCER2, ACER1, APOBEC3G, CYLC2, FOXC2, AJM1, NHLRC1, H2BC3,
LY6S, PRR20G, C8orf90, SPAAR, SMIM31, LY6L, TEX13D, DNAAF6, TMEM273, OR52E5, KHDC1L, NKX2-6, IL12RB1, LIPF, PLD4, ELAVL4, CPED1, CYP26C1, MS4A6E, NDRG1, PTPRH, SLAMF6, MYOC, FAM228A, GATA6,
SYT15, HNF1B, LTB, FRK, C6, GSC, S100B, FER1L6, NTSR1, LCT, C11orf91, CLRN1, WFDC8, LAIR1, TAF7L, CCDC27, NEDD1, DNAH12, SHOX2, LRCOL1, OR13A1, PRSS57, ZNF471, SMYD1, GABRD,
OR9Q1, ALAS2, APOD, ISLR, IL1A, PGR, NCR3, GSC2, KLHL10, MEPE, FKBP1C, CNGB1, DRC1, GPR68, GDPD3, TPPP2, CYP26B1, P2RX2, KLK12, ZFP92, CFAP47, VSTM1, OCM, BSPH1, GOLGA8N,
CCDC166, LST1, ICAM4, GALNT15, TUBAL3, SNTN, GALNTL5, AOC1, ASCL2, ALLC, TGM7, NLRP6, PIK3C2G, CMPK2, OR51I2, CCDC87, G6PC2, ANKRD33, R3HDML, OTX1, ZC3H11B, RBP4, PLGLB2, NEUROD1, TBX15,
NLRP3, C9orf72, MAP1LC3A, SOD2, LOC124904542, LONRF2, PF4, HJV, WDR3, PIWIL4, XK, SLC47A2, SNED1, RIOK3, USP43, ASPSCR1, CLDND1, ZBTB8A, DPY19L1, CYP4A22, FOSB, CHD7, MAN1A1, GHITM, PPP1R3C,
BCO2, SPINK2, PPP1R3B, SLC35F5, DCAF17, DDX28, TMEM39A, LSM14B, MME, AIDA, CDCA7L, ITM2C, CCDC71, ANGPTL7, CSPG4, MINDY3, TEK, BST2, AGO2, TTC1, SRP72, CASP9, STUM, PDGFRA, FERMT2,
SOWAHC, ZBTB24, ECHDC2, MED28, RAD51C, ZNF84, RTL8A, SNAPC3, UTP4, INSIG1, TRMT13, PSMD9, CEP295, PLAAT3, CACNA2D1, SF3B5, GPR63, PACSIN1

Decreased expression (110):
LMO1, FZD8, C2CD4C, FDXACB1, DCAF4L1, ADGRE3, APOB, GPR162, RASL10A, ST8SIA4, AADACL3, MYOM3, F7, PTPN5, COL15A1, CRYGN, CD38, CNDP1, MYT1L, ANKRD65, PCDHA3, MUCL3, YIPF7, ZGLP1, CD200R1,
SPRR2F, MYOT, RUMY3, ENTPD2, SLC11A1, IRF5, SNRK, SCUBE2, XKR9, DGKA, SLC52A3, CACNA1G, TANGO6, INCENP, ABHD11, KRR1, CFAP70, SLC2A4, ARHGAP17, MID2, TMEM123, FADS1, NTRK1, GFRA3, CDKL3,
TEX14, IDH3A, RNF44, VPS35L, ZSCAN25, CRLS1, CNDP2, CCNK, SFT2D3, CDH1, CSKMT, SUCLG2, ASAP1, PTPDC1, ERC2, HES1, FH, ARHGAP30, ASB2, ZNF774, TNPO2, PTPRR, ZBED3, WBP2NL, TINCR,
SUGP2, SETD7, LRRC19, ECSCR, ZKSCAN1, PKD1L2, FBLIM1, ESRRG, ZNF677, RFX2, GRTP1, BOC, APAF1, EHD4, POLR2G, RELB, MTFMT, KAZN, PEDS1, PDSS2, HSCB, OSMR, CSMD1, DAP3, AIG1,
APPL2, ARF4, MLEC, OXNAD1, BLOC1S4, LCMT1, CDH3, DVL2, RNF24, CEP192

Set: POMC
proopiomelanocortin. This gene encodes a polypeptide hormone precursor that undergoes extensive, tissue-specific, post-translational processing via cleavage by subtilisin-like enzymes known as prohormone convertases. There are eight potential cleavage sites within the polypeptide precursor and, depending on tissue type and the available convertases, processing may yield as many as ten biologically active peptides involved in diverse cellular functions. The encoded protein is synthesized mainly in corticotroph cells of the anterior pituitary where four cleavage sites are used; adrenocorticotrophin, essential for normal steroidogenesis and the maintenance of normal adrenal weight, and lipotropin beta are the major end products. In other tissues, including the hypothalamus, placenta, and epithelium, all cleavage sites may be used, giving rise to peptides with roles in pain and energy homeostasis, melanocyte stimulation, and immune modulation. These include several distinct melanotropins, lipotropins, and endorphins that are contained within the adrenocorticotrophin and beta-lipotropin peptides. The antimicrobial melanotropin alpha peptide exhibits antibacterial and antifungal activity. Mutations in this gene have been associated with early onset obesity, adrenal insufficiency, and red hair pigmentation. Alternatively spliced transcript variants encoding the same protein have been described. [provided by RefSeq, Nov 2014] (NCBI Entrez Gene Database, 5443)
